Gene set: BA-60-DK24_10uM
Species: Homo sapiens
Database: Harmonizome dataset NIBR DRUG-seq U2OS MoA Box Gene Expression Profiles
Description: Dose=10uM, 4-[8-(3-fluorophenyl)-1,7-naphthyridin-6-yl]cyclohexane-1-carboxylic Acid, Phosphodiesterase IV Inhibitors targeting PDE4D (Novartis, 9924539)
Link: https://pubchem.ncbi.nlm.nih.gov/compound/9924539
Set type: drug perturbation
Association: gene-drug perturbation associations by differential expression of gene following drug perturbation
Measurement: gene expression by RNA-seq

Decreased expression (12):
NFKBIA RPL11 RBPJ RXYLT1 SAV1 LRRC37B UBAP2 SPG21 WTAP C1orf216 DCP1A TOR1B
